AP5B1
Homo sapiens, Enrichr library LINCS L1000 CRISPR KO Consensus Sigs

Set type: genes differentially expressed after knockdown, knockout, mutation or overexpression of the named gene
Resource: https://maayanlab.cloud/sigcom-lincs/#/Download

Up-regulated or higher (246):
RNASEH2A, MTMR4, LIG1, B4GAT1, DEFB1, PRSS21, TIMP3, TNFSF10, ACKR3, CXCL14, ZNF395, PRDX2, CCNF, SELENBP1, CPVL, SOX11, COL3A1, NPRL2, MRPL24, ADO, COMT, REEP1, LY6E, NQO2, NTS,
IL2RB, LAPTM4B, CBS, RPN2, HDAC3, SALL2, MRTFB, CEACAM6, KIF20A, GGH, NRN1, FAM234B, AKR7A2, S100A8, PCOLCE, GANAB, SLPI, HOXB2, HPF1, DAXX, ANKS1A, LAGE3, TUBB, RUNX3, RPS4Y1,
TFPI, CLCN3, RDX, NETO2, PMEL, ALOX15, APOL1, RXRA, A2M, NELFCD, SLC2A4RG, GNAS, RNF130, CDC7, ZFP36L1, ANKMY2, GNMT, BUD23, PIK3C2B, FEZ1, PSRC1, TSPAN13, CLC, FOXA1, CBR3,
BDH1, MXI1, AMZ2, SNX10, DAG1, RNASE1, NES, DNAJA3, BCHE, KRT5, CLU, GNA15, COL4A5, EIF2AK1, JCHAIN, HPGD, APOL3, NIPSNAP1, NR2F1, NELL2, GZMA, IFI44L, ST6GAL1, IGFBP2, AQP1,
VKORC1, ID2, C1QB, CP, PTPRZ1, SELENOP, HLTF, PDGFC, SLC2A10, PRAME, GPM6B, PCSK6, TMEM204, HILPDA, PPP1R3C, KCNS3, CPE, AQP3, CHN1, HDAC6, MEA1, ID1, ITM2A, SMARCA1, TMEM45A,
NID1, CKB, PPL, TMSB15A, ANXA6, COG7, NPY1R, AR, CYP2A6, GPR65, CCL4, KLRB1, ABCB6, MSX1, WNT5A, GIMAP4, F8, SLC38A4, DNASE1L3, FCGR3B, KLRK1, PRF1, BPHL, CD99, GPR171,
S100A9, PFN2, NGRN, RNF187, HINT1, DYNLT1, OLFML2A, TDO2, RGL1, HMG20B, HBD, GNE, PER3, ALDOC, FRZB, SLCO2B1, CX3CR1, EMP2, NDRG3, LAMP3, SLC39A6, PJA2, TGFBR3, PLEKHB1, DPYD,
BCL11B, C1QA, GIMAP6, PLVAP, CCNA2, ADIRF, CDC20, ARG1, SLC6A8, LUM, ADGRF5, CBX1, ERGIC3, GIMAP5, SKP1, TFR2, HEY1, HLF, SLC25A15, IDO1, ENTPD1, LMO2, LRIG1, SHROOM2, EGFL6,
XCL1, TSPAN7, CYP4B1, ENO2, EPHX1, NDRG2, MTHFD1, RPA3, CNPY3, SAMSN1, COLEC12, ANOS1, IMPDH2, ERBB3, GPM6A, KAZN, SPARC, PGM1, KRT1, MAGEA3, NME4, PIP4K2B, CCR5, SLC37A4, GRB7,
TSPAN3, LEPROTL1, CXCL10, SERPINI1, SEMA4C, LMO4, C4BPA, EIF1AY, MAGEA6, PBX1, SPARCL1, GATA2, ICAM3, GZMB, FGFR2, SERPINF1, OLFM1, CRELD2, GSTA4, ZNF32, FKBP1B

Down-regulated or lower (244):
AACS, ABHD2, ACAA1, ACSL1, ADM, AGR2, AKAP12, AKR1B10, ALDH1A1, ALDH2, ALDOB, AMDHD2, AMIGO2, ANKRD1, ANXA1, AOC1, AOPEP, AREG, ARGLU1, ARHGAP26, ARL14, ARL8B, ATF3, B4GALT6, BMP2,
BMP4, BSPRY, BTG1, CALB1, CAPN6, CCN1, CCN2, CCN3, CCNL1, CD37, CD55, CDC42EP3, CDH17, CDKN1A, CDV3, CEMIP, CHFR, CHGB, CHIC2, CHP1, CIAO3, CILP, CKS2, COL10A1, COMP,
CRYAB, CTSE, CTSZ, CUX1, CXCL1, CXCL3, CXCL5, CXCL8, CYB5R2, CYBA, CYP1B1, DACT1, DEPTOR, DES, DHRS2, DNAJB2, DNAJC6, DRAM1, DSP, DUSP1, DUSP5, E2F2, EFNB2, EGR1, EIF2S3,
EIF5A, ENC1, EPCAM, EPS8L2, ETS1, F2RL1, FADS3, FHL2, FILIP1L, FNDC3B, FOSB, FOSL2, FOXE1, FTH1, FXR1, G0S2, GAB2, GADD45A, GADD45B, GALNT3, GATA6, GCNT3, GLS, GPRC5A, GPX3,
GRAMD1B, GRB14, HBEGF, HLA-DQA1, HOXC6, HSPA1A, HSPA6, HSPB1, HSPH1, ICA1, IFRD1, INHBA, INPP4B, INSR, IPO13, IRS1, IRS2, ISG20, JUNB, KCNJ16, KLF2, KLF6, KLHL24, KLK10, KRT18,
KRT7, KRT8, LCN2, LGALS4, LIPG, LXN, LYN, MAP3K5, MAP7, MBOAT7, MED13, MFAP5, MGAM, MGLL, MICAL2, MLXIP, MMP1, MMP7, MTCL1, MYB, MYBPC1, MYO1E, MYO6, NADSYN1, NOL8,
NPC2, NRCAM, NT5C2, NT5E, OLFM4, PARP12, PCSK5, PDZK1, PEG3, PERP, PFKFB3, PHACTR2, PHLDA2, PHYH, PIK3C3, PLA2G2A, PLAAT3, PLEKHM1, PLOD2, PMAIP1, PNISR, POLR1D, POU2AF1, PPP1R15A, PRSS3,
PTBP3, PTEN, PTPRE, PYCARD, QPCT, RAB11FIP1, RAB3B, RBM47, RBP4, RBPMS, REG1A, REG3A, RELB, RFTN1, RHOB, RIPK2, RRAGC, RRAGD, RRP12, RTCA, RUBCNL, S100P, SAT1, SERPINB1, SFRP1,
SFRP4, SH3TC1, SIK1, SLC12A2, SLC38A1, SLC5A6, SMURF2, SORBS2, SPAG1, SPINT2, SPOCK1, SQSTM1, STAR, SULT1C2, SWAP70, TCL1A, TESC, TEX10, TFF1, TFF2, TFF3, TG, TGFA, THBS1, THBS4,
TIGAR, TIMM9, TIPARP, TM4SF1, TM4SF20, TNFRSF11B, TNFRSF12A, TPD52L1, TPM2, TRPM4, TSPAN8, TSPYL5, TUFT1, UPP1, VAMP8, VGLL4, YBX3, ZFC3H1, ZMYM2
